Set: CPD002 MCF7 24H-trolox-10.0
Species: Homo sapiens
Database: Enrichr library LINCS L1000 Chem Pert
Set type: genes differentially expressed after treatment with a drug or compound
Resource: https://clue.io/

Up-regulated or higher (39):
ALDH1A3, ARHGAP28, ATP8B2, AURKA, CEP68, CLIP1, CLU, CYP2E1, DDB1, DPF2, ENSA, FOXM1, HBB, HDGFL3, ID3, ID4, IFT74, IGFALS, ITPR1, KCNK7, KIAA0509, LAMP2, MIA2, NPRL3, NPY4R,
NTRK2, NUDT21, PIK3R3, POU4F2, PPP6R1, PRKX, PRPF18, PYCR3, SIGLEC8, SMYD3, SOS2, TAPBPL, ZNF407, ZNF821

Down-regulated or lower (40):
- ADGRB1 (adhesion G protein-coupled receptor B1)
- ADRB2 (adrenoceptor beta 2)
- ANKRD12 (ankyrin repeat domain 12)
- AP1M2 (adaptor related protein complex 1 subunit mu 2)
- ASB1 (ankyrin repeat and SOCS box containing 1)
- ASIC2 (acid sensing ion channel subunit 2)
- BAHD1 (bromo adjacent homology domain containing 1)
- C6orf62 (chromosome 6 open reading frame 62)
- CALM1 (calmodulin 1)
- CAPRIN2 (caprin family member 2)
- CASP10 (caspase 10)
- CASP2 (caspase 2)
- CCDC85C (coiled-coil domain containing 85C)
- CCNC (cyclin C)
- CD164 (CD164 molecule)
- CD207 (CD207 molecule)
- CD81 (CD81 molecule)
- CDK19 (cyclin dependent kinase 19)
- CHD3 (chromodomain helicase DNA binding protein 3)
- CHML (CHM like Rab escort protein)
- CIRBP (cold inducible RNA binding protein)
- CLN3 (CLN3 lysosomal/endosomal transmembrane protein, battenin)
- COG7 (component of oligomeric golgi complex 7)
- CXCR3 (C-X-C motif chemokine receptor 3)
- DOCK6 (dedicator of cytokinesis 6)
- EBP (EBP cholestenol delta-isomerase)
- EHMT1 (euchromatic histone lysine methyltransferase 1)
- ERAP1 (endoplasmic reticulum aminopeptidase 1)
- GART (phosphoribosylglycinamide formyltransferase, phosphoribosylglycinamide synthetase, phosphoribosylaminoimidazole synthetase)
- HADHB (hydroxyacyl-CoA dehydrogenase trifunctional multienzyme complex subunit beta)
- HEMK1 (HemK methyltransferase 1, mitochondrial release factors N(5)-glutamine)
- HLF (HLF transcription factor, PAR bZIP family member)
- HLTF (helicase like transcription factor)
- MLLT11 (MLLT11 transcription factor 7 cofactor)
- PIN1 (peptidylprolyl cis/trans isomerase, NIMA-interacting 1)
- RAI14 (retinoic acid induced 14)
- RETREG2 (reticulophagy regulator family member 2)
- REX1BD (required for excision 1-B domain containing)
- RFX5 (regulatory factor X5)
- TMCO1 (transmembrane and coiled-coil domains 1)
